Organism: Mus musculus
Source: BioGRID ORCS
Library: Brie (mouse) (CRISPRn, knockout, Cas9)
Format: Pool, positive and negative selection
Genes scored: 19674
Analysis: MaGeCK
Hit criterion: Score.1 (Beta Score) > 0.643 OR Score.1 (Beta Score) < -0.575
Study: Liu Y (2022), PMID 36396656

Hits (1303):
Med12, Eed, Suz12, Dck, Aifm1, Med10, Telo2, Cycs, Prelid1, Hccs, Ddx55, Trrap, Sars2, Med24, Gnb1l, Tamm41, Eif6, Polrmt, Myh9, Rock2, Kat5, Dapk3, Bccip, LTO1, Actl6a,
Med23, Grwd1, Tufm, Wdr73, Rpl15, Ccna2, Qrsl1, Srsf7, Pawr, Ezh2, Dohh, Nhp2, Timm50, Prpf19, Lars2, Mrpl11, Ep400, Fars2, Elp3, Mrpl4, Triap1, Tomm22, Hspe1, Tti2, Dkc1,
Naa15, Slc25a26, Wdr18, Mrpl53, Samm50, Atp2b1, Tpt1, Atad3a, Hsd17b10, Elp1, Ciao2b, Twnk, Aars2, Trmt112, Magoh, Dot1l, Vrk1, Mrpl52, Mrps16, Sbds, Mtor, Ccnc, Riok1, Rpl17, Rpl10a,
Mrpl20, Ddx27, Mcm5, Urm1, Mrpl16, Rars2, Mrpl57, Dhps, Pak1ip1, Orc5, Dis3, Dnm1l, Rpl32, Nle1, Eif1ad, Mybbp1a, Trub2, Mrps34, Defa2, Mtg2, Nop10, Vps25, Lztr1, Ssbp1, Eif4e,
Ttc1, Wdr12, Mars2, Zbtb8os, Tomm20, Dap3, Pars2, Med15, Elp5, Tma16, Pnpt1, Ogt, Ppp4c, Myc, Dph3, Dr1, Fdxr, Mrps27, Mrgbp, Ppil4, Rplp2, Max, Snupn, Naa20, Nifk,
Rsl24d1, Cdc7, Mocs3, Dbf4, Skic8, Tbca, Mre11a, Mrps21, Emg1, Eral1, Hspd1, Gtpbp4, Wdr77, Gnl2, Med16, Mbd2, Gpi1, Tomm40, Birc5, Nudcd3, Nrf1, Adat2, Casp9, Xpo1, Ddx56,
Spout1, Nsun4, Rpl18, Brpf1, Mrpl43, Dbr1, Mrpl12, Men1, Sox4, Pyroxd1, Myl6, Rps7, Nrde2, Copa, Nf1, Myl12a, Kmt2a, Dhx33, Chchd4, Gfer, Rpl31, Aamp, Metap1, Smc1a, Timm9,
Dmap1, Tefm, Mrps33, Nelfcd, Rpl28, Thoc3, Mrpl55, Mrpl42, Abce1, Mrpl46, Las1l, Trim28, Wdr74, Mrpl39, Nat10, Utp4, Aasdhppt, Cop1, Rpl11, Elp6, Prpf8, Apaf1, Dars2, Rcc1l, Imp4,
Hbs1l, Uba2, Rpl29, Tfam, Vps13d, Tuba1c, Foxa2, Uba52, Nsa2, Mrpl15, Mrpl17, Rpl37a, Huwe1, Btaf1, Ruvbl2, Exosc10, Tfb2m, Noc4l, Med19, Rtcb, Mrps2, Srsf10, Fbxw7, Bop1, Sdad1,
Snrpg, Yars2, Snapc5, Mrpl23, Mrps25, Med1, Ddx54, Rps26, Rps25, Snrnp40, Elac2, Myl12b, Rpl14, Prmt5, Nars2, Med9, Srsf1, Rpl6, Rpl7l1, Med20, Rps19, Timm29, Ddx49, Mrpl28, Ctu2,
Rps27, Utp15, Prmt1, Thap12, Uqcrc1, Eif2s3x, Orc4, Mrpl41, Yeats4, Gm10406, Nudt21, Timm13, Pgs1, Nelfb, Lsg1, Mrpl38, Prpf38a, Mtx2, Brd4, Hinfp, Tars2, Med4, Mcm3, Rpf2, Snrnp25,
Mbtps1, Supv3l1, Med13, Lonp1, Rptor, Srrm1, Seh1l, Hmgb1, Timm10, Ftsj3, Mrpl54, Med29, Iars2, Gfm1, Usp7, Cul2, Mms19, Bud23, Rpl36a, Cmtr1, Mrpl3, Cinp, Ube2l3, Fen1, Rpl35a,
Rpl19, Ipo13, Cct8, Mrpl44, Romo1, Crnkl1, Mrps6, Mrpl47, Dnajc11, Gemin2, Rpl36, Rpl21, Mcm2, Uba3, Pabpc1, Dis3l, Ddx42, Mrps26, Cars2, Rpl35, Pdpk1, Ctu1, Phb1, Rsl1d1, Wars2,
Pkm, Mtch2, Msto1, Dctn5, Elp2, Yars1, Srsf2, Mtrf1l, Meaf6, Hmgcs1, Med14, Pmpca, Kars1, Lsm11, Dcaf13, Ppp2r3c, Slc2a1, Cct7, Znhit6, Toe1, Efl1, Taok1, Letm1, Mrpl49, Mipep,
Ciao1, Gins2, Rnf2, Krr1, Kat6a, Dph5, Cenpw, Tcp1, Eif3i, Polr2b, Cfap20, Det1, Rps28, Vhl, Pet117, Zbtb7a, Mrps17, Snrpf, Vars2, Rplp0, Polg2, Crls1, Mrpl2, Rrp9, Rcl1,
Tfdp1, Wdr83, Mrps11, Rpl9, Mrpl35, Imp3, Ipo7, Ythdf2, Adat3, Cct2, Rpl24, Yeats2, Prpf38b, Mrpl14, Smc3, Cdk7, Uqcc2, Exosc8, Exosc2, Or52e19, Slc35b1, Cenpo, Nip7, Tfb1m, Uqcc1,
Mettl14, Mios, Mrps15, Gars1, Hscb, Wdr36, Rpl12, Atp5f1a, Rpl36al, Polr3f, Slc30a9, Nckap1, Orc6, Rrp12, Mrpl9, Uqcr10, Mtif2, Rbbp5, Pop5, Tbcb, Mrpl48, Urb2, Opa1, Heatr1, Tsfm,
Mtpap, Oip5, Mcmbp, Mrpl33, Atp5f1b, Snrnp35, Ppwd1, Rpusd4, Ttc4, Etf1, Dnaaf5, Gins4, Ppan, Hk2, Ssb, Thg1l, Mcm4, Sec61a1, Smarca5, Slc25a46, Gm3411, Wdr43, Alyref, Rpl7a, Tfrc,
Nop9, Brd8, Chaf1b, Hspa9, Taf6l, Polr2g, Mis18a, Cenpm, Cdk9, Drap1, Syncrip, Nae1, Jag1, Mrpl10, Cops5, H3c6, Pwp2, Git1, Mrps14, Wdr25, Nfs1, Skic2, Rraga, Rfc2, Mrtfb,
Or51l14, Mrps5, Ebna1bp2, Mak16, Tada3, Gtf2h5, Eif2ak2, Tada1, Pdcd11, Rpl8, Cebpz, Prelid3b, Polr2k, Cct5, Nop16, Pelo, Rps13, Mtg1, Rae1, Rmp24, Esf1, Snrpd1, Hapstr1, Ddx52, Atxn10,
Mta2, Uqcrc2, Ddx28, Atp5mj, Stat3, Mrps12, Or52ab2, Utp25, Dnm2, Tbp, Mrpl22, Rpl4, Ccnd1, Coa6, Selenoi, Abt1, Ldha, Mrpl40, H2ac11, Prorp, Lsm10, Ctcf, Tuba1a, Nmd3, Nop58,
Mrpl19, Psmc2, Sco2, Tomm70a, Yae1d1, Smc4, Gm17019, Aurka, Kif11, Pdcd2, Or52m2, Trmt61a, Atp6v1e1, Map4k4, Coq8b, Onecut2, Uxt, Ect2, Prpf3, Mrpl45, Zbtb2, Ddx18, Eif2b2, Tmod3, Tpx2,
Rps15, Sf3b6, Gm5796, Nipbl, Dctn6, Nol10, Mrps30, Uhrf1, Psma5, Pigw, Gm12886, Urb1, Gtf3c4, Med27, Mrps18a, Pmpcb, Rnf20, Lrrc46, Ndufaf7, Pold1, Top3a, Mrpl27, Lamtor3, Ptbp1, Mrps7,
Lsm12, Rps14, Cbfb, Mapk14, Mapre1, Mrpl37, Mrpl18, Trmt6, Uqcrb, Atp5mk, Zfat, Rps23, Ube3a, Gmps, Psmg3, Rad50, Tars1, Cox10, Polr2d, Skp2, Cdc45, Taf1c, Zpr1, Snrpd2, Tada2a,
Mrps10, Dph2, Elp4, Tubb5, Pgam1, Ints1, Rpl7, Plekhg3, Coq6, Ncbp1, Grpel1, Mrpl32, Tyms, Mettl16, Hnf1b, Mterf4, Ddx3x, Phb2, Prkrip1, Hmgn2, Bcl2l11, Rex2, Trmt10c, Or51q1, Noc3l,
Cd164l2, Orc3, Cct4, Mrm2, Mrps35, Rnf40, Pisd, Cyc1, Axin1, Fosl1, Atp6v1g1, Rasa1, Malsu1, Set, Arih1, Ybey, Trnt1, Cdin1, Cwc25, Ttc27, Snu13, Mllt1, Or2d3, Mup8, Sbno1,
Smim26, Usp17la, Gins1, Nup214, Fam98b, Gmppb, Kdm8, Dhfr, Hemk2, Wdr1, Lsm8, Mcat, Smc2, Rps27rt, Fdps, Mrpl36, Hnrnpf, Csnk2b, Nol6, Prim2, Utp23, Oxsm, Med17, Rragc, Mfap1a,
Pes1, Snapc1, Fcf1, Lamtor1, Ndufb9, Polr2c, Rpsa, Mis18bp1, Dars1, Mims1, Spns1, Cnot3, Actb, Mcrs1, Ap2s1, Nup160, Psma6, Ubp1, Nup133, Surf6, Wdr24, Yrdc, C1d, Cox7b, Cox17,
Cops6, Exosc1, Atp5pd, Kti12, Snrpd3, Nop2, Stard7, Sgf29, Krtap5-20, Or52a20, Vmn2r35, Taf5l, Pttg1, Lsm5, Rbm47, Usp30, Capzb, Htatsf1, Ndufa1, Nutf2, Pfn1, Usb1, Rpusd1, Lsm6, Gas7,
Stk40, Cd300ld5, Dnajc5, Rnpc3, Taf12, Mfap1b, Sco1, D8Ertd738e, Cic, Sae1, Sumo2, Cwf19l1, Vmn2r32, Stk33, Eef1g, Atpaf2, Ddx21, Klhdc10, Dph6, Rbmx2, Rpl39, Nf2, Krtap5-3, Or52r1b, Ruvbl1,
Fbrs, Aoc3, Fastkd5, Mcm7, Coa5, Gatb, Psma4, Nxf1, Mrpl13, Ubr5, Ell, Cox5b, H3c1, Gja1, Eif3a, Vmn1r117, Stk17b, Prpf40a, Naf1, Actr6, Ptcd1, Copb1, Sf3a1, Tex16, Sfswap,
Eaf1, Cwc22, Glrx5, Map2k6, Coq5, Exosc9, Afg2a, Rpl37, Nom1, Cdipt, Dcaf1, Cox6c, Mrpl24, Rpl23, Actr2, Steep1, Tbcd, Rrp15, Mrps28, Rps11, Rpl23a, Luzp1, Ppil1, Ndufb5, Dip2c,
Zbtb46, Shroom4, Sf3b4, Psmc5, Mrm3, Mdn1, Hnrnpa1, Mrpl34, Psmg2, Coq4, Ccdc137, Snw1, Ska2, Mrpl51, Vmn2r38, Uqcrq, Naa25, Haus8, Ccnh, Mga, Gm4297, Zim1, Gapdh, Rpl13, Eef2,
Gtf2h4, Utp18, Hipk1, Samhd1, Sub1, Chd4, Wdr82, Ptcd3, Dynlt1a, Pgd, Atxn2l, Cdk11b, Atp5f1c, Cdc123, Zdhhc17, Ing5, Cherp, Rtn4ip1, Skp1, Cox7c, Nop56, Or2y6, Or1a1, Rprd1b, Or2ag18,
Rbm19, Pfkl, Plk1, Wdr3, Usp36, Mto1, Exosc4, Lage3, Gtpbp3, Kif18b, Pafah1b1, Tafazzin, Mtrex, Ykt6, Exosc7, Zfp207, Chuk, Fto, Coa7, Adcy3, Mrfap1, Sf3b1, Cactin, Vmn1r114, Ggps1,
Usp5, Cryba1, Rps6kb1, Ndufs8, Cox19, Dimt1, Or1e35, U2surp, Scgb1b7, Atp5mf, Tsr3, Ndufs7, Ehbp1, Racgap1, Slc16a1, Kif6, Gnl3, Ccnl1, Zfp1009, Bod1, Slc7a6os, Tomm7, Hnrnph1, Ndufs1, Hnrnpu,
Ndufa8, Mrps24, Lrpprc, Acly, Pik3c2a, Mcm10, Ddx20, Lyrm4, Utp20, Ptpa, Rpl26, Ndufc2, Lamtor2, Trim30d, Rps3, Nhlrc2, Tjp1, Ndufa13, Cox6b1, Dhx30, Coa8, Snrpb2, Wdr5, Tcstv2c, Or52b3,
Smc6, Klf13, Rbm8a, Mrps18c, Haus2, Lsm2, Gm5148, Tgif1, Eftud2, Ndufa11, Kat14, Asic1, Aasdh, Pfas, Noa1, Rybp, Rps4x, Isca1, Adh7, Pin1, Fbxo11, Septin9, Mup9, Uqcrfs1, Hectd1,
Psmd2, Gm2897, Caprin1, Gfm2, Vmn1r65, Ccdc51, BC005624, Ddx59, Cd2bp2, Neurl1b, Cars1, Sertad2, Polr1f, Zcrb1, Gmeb2, Pelp1, Gemin8, Trap1a, Ptch2, Setd1b, Lamtor4, Pet100, Atp5f1e, Ccdc174, Rps2,
Lig3, Mrpl30, Timm22, Vdac1, Cenpq, Haus3, Smu1, Rpia, Ctdnep1, Ubqln5, Bak1, Bms1, Utp6, Psmb8, Farsb, Rgp1, Bcl10, Alox12, Tfpi, Mtch1, Nufip1, Stil, Iba57, Bcl6b, Slc25a51,
Cox16, U2af2, Rangrf, Potefam3a, Eif2b1, Cnga4, Rab18, Krtap5-5, Trit1, Trp53rkb, Or5p69, Tpi1, Rps17, Ift20, Flii, C1qbp, Sin3b, Rps18, Ints2, Med31, Lsm3, Foxe1, Hmgxb3, Cenpp, Naa50,
Or2y1c, Usp22, Rock1, H2bc27, Or52a33, Cttnbp2nl, Fech, Vbp1, H3c13, Pds5b, Ticrr, Eif4enif1, Tbl3, Rnaseh1, Cox18, Med7, Psmc1, Rab40c, Ndufa6, Rbm28, Sf3b5, Gatc, Prpf18, Bub3, Ngrn,
Nuak2, Kmt5b, Cltc, Usp39, Rrm1, Timm10b, Or6c76, Or51aa2, Wasl, Eapp, Gins3, Ncapg, Mybl2, Zfp553, Wbp1, Srsf3, Ttf2, Btbd35f14, Tmem43, Spin2d, Jmjd6, Prim1, Mbnl1, Arid4a, Pgap3,
Zdbf2, Obsl1, Ints13, Mex3a, Pkmyt1, Uchl5, Lcmt1, Pole, Ganab, Rfx3, Adam25, Shoc2, Tlk2, Mgat1, Ylpm1, Cyp3a16, Arhgap10, Mucl2, Adar, Btg3, Gstt4, Pilrb2, Ppp1r12a, Trappc4, Rpain,
Gnpat, Rif1, Ss18, Nfkb2, Celf5, Snf8, Casp8, Smim22, Pacc1, Trpt1, Eif2s2, Ncor1, Ap3d1, Tmed10, Kpna4, Cyld, Gucy2c, Slc25a19, Tro, Slc12a9, Arln, Pdcl3, Snai1, Vps4b, Fthl17e,
Cdk10, Man1a, Ncoa5, Hdac8, Krit1, Ppp2r1a, Tlnrd1, Tfe3, Bnip1, Ddit3, Commd8, Prrc2a, Carnmt1, Ap1m1, Setd2, Vcl, Ccr3, Spmip4, N4bp1, Sfmbt1, Tmem208, Ptges3, Map3k7, Nudcd2, Edc4,
Cdc27, Snai2, Stag1, Rhox3e, Klhl42, Prdx4, Sin3a, Zfx, Sharpin, Rnf7, Ndst2, Kcne2, Pstk, Gnas, Vmn1r49, Nxf2, Mepce, Foxj2, Gls, Alg1, Slc35a2, Sap18, Smim10l1, Specc1l, Polr1b,
Csde1, Ppp1r15a, Mmp20, Ctdspl2, Chmp4b, Fis1, Vdac3, Naa35, Edc3, Keap1, Ints10, Atp13a1, Ythdc1, Gpkow, Prrc2c, Sephs1, Bcor, Get4, Kat8, Kmt2d, E4f1, Rbms1, Ptchd4, Rapgef1, Snap23,
Med21, Wdr33, Rps8, Pik3r4, Csnk2a1, Eprs1, Srsf5, Chmp5, Aurkb, Psmd12, Hexim1, Usp34, Slxl1, Lsm1, Cstf3, Ppp1ca, Nprl3, Sltm, Tk1, Stt3b, Dnaja1, Nsd2, Washc5, Ilk, Ess2,
Klf3, Sp1, Cnot2, Tasor, Morf4l2, Rpa1, Marchf5, Ankle2, Vps51, Srp19, Rab7, Stk11, Cflar, Zfp281, Cask, Gm10147, Ppp1cb, Emc3, Rer1, Sirt6, Zeb2, Senp1, Ccz1, Mprip, Btbd35f11,
Ube2i, Aaas, Washc4, Ints15, Vps11, 1700001F09Rik, Pdap1, Wee1, Srp72, Uba6, Aldoa, Trmt1, Ankrd52, Usp8, Ago2, Wsb2, Chmp2a, Sys1, Naa30, Ppm1f, Eif4a3, Itgb5, Zeb1, Nprl2, Tagln2,
Cdc23, Depdc5, Birc6, Cdc50a, Stip1, Dyrk1a, Kpnb1, Traf2, Dpagt1, Pcbp2, Anapc11, Cul5, Ube2f, Vps52, Paxip1, Arid1a, Bcl2, Kdsr, Stag2, Clcc1, Ambra1, Traf3, Eif4g2, Eif3h, Tsc1,
Mcl1, Ube2n, Tsc2

Screen: Increased/decreased drug resistance in 4292  KRASG12D/p53R172H, Gemcitabine 20.0 nM
Genes with significant positive beta score show increased resistance to gemcitabine upon KO|Genes with significant negative beta score show increased sensitivity to gemcitabine upon KO
Cells: 4292  KRASG12D/p53R172H (Pancreatic Ductal Adenocarcinoma Cell Line)
Setup: Drug Exposure, 12 Days, Gemcitabine 20.0 nM
Phenotype: response to chemicals
